# PRX-08066

Organism: Homo sapiens
Source: Harmonizome dataset LINCS L1000 CMAP Chemical Perturbation Consensus Signatures
Set type: small molecule perturbation
Association: gene-small molecule associations by differential expression of gene following small molecule perturbation
Measurement: gene expression by L1000 assay

Decreased expression (1):
- GAPDH (glyceraldehyde-3-phosphate dehydrogenase)
